# Differentially Expressed Soluble Proteins In Hippocampus Of 12 Wk R6/2 Mice PXD004973

Organism: Mus musculus
Source: Enrichr library HDSigDB Mouse 2021
Set type: gene signatures collected for Huntington's disease research
Resource: https://www.hdinhd.org/

Genes (397):
Tmprss13 Nkiras1 Phf1 Chac2 Ccnb2 Rps6ka6 Dpf1 Ammecr1 Nufip1 Lrif1 Msto1 Spag6l Slc40a1 Slc22a5 Fam76a Pik3r5 Pikfyve Nt5dc3 Impa1 Ucn Slc25a3 Prkn Ttyh2 Zc3hc1 Appbp2
Dpp4 Fhl1 Cln6 Dlat Mitd1 Hspa1a Rac2 Epm2a Siglecl2 Asah2 Nav3 Inpp5e Sptlc1 Deaf1 Nab1 Cox7c Nde1 Pgk1 Mlip Cyb561d2 Aqp1 Clk2 Tmem59 Comp Ankrd13b
Palld Itsn1 Tom1l2 Ap4s1 Col15a1 Tgs1 Dync2i2 Blmh Reck B4galt6 Glg1 Nrp2 Ddx5 Sptbn2 Dgkz Ptafr Cnot10 Syncrip Nrbp2 Ppp1r9b Sox14 Rsu1 Crlf1 Itgb1 Tmem70
Pex10 Scyl3 Xpot Cldn10 Eef1d Mageh1 Azi2 Add3 Plppr4 Eri3 Efhd2 Arhgef2 Ptprn2 Mrpl10 Dnajc1 Pmch Kctd10 Hadh Hsp90b1 Cdh22 Tmem259 Mink1 Tsn Tor1aip2 Hgsnat
Hic2 Taf4 Slc25a34 Abhd14b Atp6v1g2 Mmp16 Ralgps2 Mark3 Lxn Dock4 Grb14 Trip10 Trappc5 Pard6a Syt10 Fermt2 Psmg1 Rdh14 Dnm1l B4galt5 Nin Gk2 Rgs1 Msl3 Ldb3
Prpf38a Camkv Npas3 Bin3 Psmc5 Thap11 Baalc Tax1bp1 Git2 Wbp2 Bcl11a Dtd1 Phf23 Calu Wdr53 Arap3 Mcm3 Clint1 Cdc26 Hrg Mad2l1bp S1pr3 Vps53 Ptpmt1 Ddx17
Kif9 Epb41l3 Cd200r3 Slc7a14 Mrps15 Ruvbl1 Exosc7 Fbxl6 Rtca Lynx1 Klf13 Slc45a4 Sult1e1 Als2 Stxbp6 Cd164 Dennd6a Nipal1 Pign Caskin1 Gpcpd1 Rsbn1l Vamp2 Itpka Dolpp1
Rgs14 Adgre5 Slc8a2 Zbtb32 Hnrnpf Fam171a1 Myo10 Smim1 Ptdss2 Efr3a Rpa2 Crybg3 Ostc Mpg Clu Tmem87a Frmpd3 Rnase4 Map4k4 Hdhd5 Olig1 Immt Limk1 Dld Mast3
Aldh5a1 Ybx3 Ankrd34b Lrp8 Numbl Atp2b1 Adat1 Paqr9 Gstm5 Fbp1 Rab3il1 Trerf1 Map3k12 Ramp1 Cct7 Lrig1 Nmnat3 Mpv17 Nr4a3 Rbm47 Fam107a Tpm1 Vps8 Adam11 Dlgap4
Tlr2 Nutf2 Sec23a Cacna1g Arpin Ctsd Tnc Snap25 Nxt1 Pcdh1 Khnyn Vamp5 Emc1 Dcaf8 Mospd1 Ddx24 Crot Ercc1 Xpnpep1 Cdc7 Hspe1-rs1 Amfr Map2k6 Bbc3 Rad1
Smyd3 Rps6ka3 Gmps Rnf139 Hexim1 Tob2 Myo5b Nostrin Cx3cr1 Nfkbia Marchf7 Srebf1 Macf1 Mak16 Rpp38 Fbp2 Prc1 Orc1 Lat2 Ksr1 Pus3 Tmem120a Sae1 Ror2 Chaf1a
Gabrb3 Cdv3 Mecr Mia2 Pts Iqsec2 Dnajb7 Fam219a Mid2 Wwc1 Ttc39b P2ry6 Msrb1 Arhgap12 Gzf1 Prmt1 Gabrg1 Maco1 Psme3 Tet2 Ybx1 Cnbp Pex5l Cdkl5 Clec4e
Guk1 Nkain3 Itfg1 Ccdc187 Prr5 Pcm1 Ostm1 Septin3 Ube2j2 Anln Tsc22d3 Nek7 Ace Chrac1 Srebf2 Nek1 Mcub Kcnip3 Nipa2 C2cd2l Sox15 Pip4k2a Adam22 Syt12 Emb
Matn2 Plekhb2 Zfand2a Nosip Chst11 Kcnj2 Intu Scnm1 Abi1 Camk2n1 Hal C1galt1c1 Srsf10 Vstm2b Flad1 Anapc1 Rhoj Elf2 Nab2 Cdc20 Gal3st1 Cycs Bex1 Dmac1 Tmprss5
Nbn Tnnc2 Larp7-ps Calcrl Brms1 Ube2j1 Zfyve16 Nos1 Map7d2 Gemin4 Gtf2h2 Fbxw4 Dbn1 Rpl24 Ahctf1 Slurp2 Rph3a Uchl5 Casp12 Cenph B4galnt1 Ngb Txlng Pgap1 Cbfb
B3galt5 Ccr1 Syt9 Tnni1 Arhgap39 Rad9a Tbck Cnksr2 Pgp Brd7 Smad9 Srsf3 Kifc2 Chst12 Pmpcb Syngap1 Agtrap Acvr1b Cirsr Camk1 Clta Tacc3
